Gene set: AP1S2
Species: Homo sapiens
Database: Harmonizome dataset CM4AI KOLF21J CRISPRi Gene Perturbation Atlas
Description: adaptor-related protein complex 1, sigma 2 subunit. Adaptor protein complex 1 is found at the cytoplasmic face of coated vesicles located at the Golgi complex, where it mediates both the recruitment of clathrin to the membrane and the recognition of sorting signals within the cytosolic tails of transmembrane receptors. This complex is a heterotetramer composed of two large, one medium, and one small adaptin subunit. The protein encoded by this gene serves as the small subunit of this complex and is a member of the adaptin protein family. Transcript variants encoding different isoforms have been found for this gene. [provided by RefSeq, Jan 2013] (NCBI Entrez Gene Database, 8905)
Set type: gene perturbation
Association: gene-gene perturbation associations by differential expression of gene A following perturbation of gene B
Measurement: gene expression by RNA-seq

Increased expression (239):
GNGT2, ACOT1, PCDHA3, TMEM95, CA1, NXPE1, OR14A2, RAB7B, ACSL5, ETNPPL, MFAP5, MEP1B, DCST1, EDN1, MR1, WFDC11, NLRP14, CFP, WT1, SLC17A6, FAM180A, CYP2E1, GJA10, OSR2, SPINK4,
ZNF467, PRSS41, CD19, TRIM15, LURAP1L, OR5B12, FBXL8, RASL10A, FAM167A, PDE6A, SKOR1, ELSPBP1, OR2B11, CPB1, ACVRL1, PCGF5, BRCA2, GNRHR, HBZ, LBX2, AVP, GUCY2D, THRSP, CSTL1, FOXR1,
PAX7, FETUB, SLC30A2, TFB1M, C19orf67, GIMAP4, LYNX1, C11orf87, LGALS2, TSHB, COXFA4L2, MGAT4D, SPI1, DUSP9, FRG2C, STX11, SPRR2A, KRABD1, ASB9, ASB4, ST6GALNAC2, ZAR1, TCIM, SPMIP11, TEX53,
LRRC8C-DT, SPMIP3, SMIM43, AKAIN1, CIBAR2, CCDC188, VXN, LY6H, ARMCX5-GPRASP2, VIT, IL12RB1, FAM3D, SLC22A11, UROC1, P2RY2, LOX, SIX6, TMPRSS11F, CD79A, MYH13, APOBEC4, SELL, CCDC42, PRG3, TMEM119,
IL1R1, C9, TMEM178A, PIWIL1, CREB3L3, HRH4, AIPL1, CYSLTR1, KCNK4, CSTA, CST9, DQX1, BTNL9, C11orf91, WFDC9, F2RL3, TPSB2, C11orf16, KCNK3, NEUROG1, ADGRF4, STMND1, CALML5, SLFN12L, KRT17,
HP, C17orf107, CABP5, GP1BA, GLYATL3, TAF7L, IRGC, SH2D1A, MOBP, ALG8, ERVV-2, POU4F1, MEIS1, CASQ2, TTC22, SLC17A3, RIIAD1, PGR, OTOP2, C2CD4A, LMOD3, CATIP, FBXO47, PRPH, SLCO2B1,
CTXN2, ITGB7, PDCD1LG2, NR5A1, ITGAD, ACTR3C, NELL1, GRAP2, FGF6, PADI1, EPHB3, FGF8, TGM1, PITX2, PASD1, GALP, HHIPL2, CHRNB4, ANXA8, TTC36, APOL6, IFITM10, NLRP5, ICAM2, NDUFV2,
TENM1, RPGRIP1, SPN, ECEL1, ALAS2, MIXL1, ARSG, NPC1, AMOTL2, PKNOX2, KCNQ5, KRT86, H4C5, TIMP1, MYH14, RNPEP, ALX4, ZNF19, LAG3, DUS1L, PLCB4, JPH2, GPR183, MNS1, TIMP2,
PRX, NT5M, BRCC3, TPPP, PDE10A, ASCL5, CARMIL3, OLFML3, ZNF282, GTF2H2, EDC3, ATG16L1, IFITM1, ERLIN1, CDC27, SYNJ2BP, C10orf95, COMMD5, MAN2B1, LAYN, TENM4, NOMO3, ZMAT4, EML2, TESK1,
CNTNAP3B, RPRD1A, CENPN, SHANK1, LRRC4C, TIAM2, CORO1B, RCC1L, ZBTB17, MIS18A, CKB, DYNC1LI2, INO80C, TEDC2

Decreased expression (109):
- CFD (complement factor D)
- KCNH1 (potassium voltage-gated channel subfamily H member 1)
- TGFB2 (transforming growth factor beta 2)
- KCNJ10 (potassium inwardly rectifying channel subfamily J member 10)
- SMIM31 (small integral membrane protein 31)
- ADCY10 (adenylate cyclase 10)
- AP1S2 (adaptor related protein complex 1 subunit sigma 2)
- TNC (tenascin C)
- GOLGA2 (golgin A2)
- MYT1L (myelin transcription factor 1 like)
- ASCL2 (achaete-scute family bHLH transcription factor 2)
- TNS2 (tensin 2)
- PIGW (phosphatidylinositol glycan anchor biosynthesis class W)
- STAR (steroidogenic acute regulatory protein)
- SYCP1 (synaptonemal complex protein 1)
- SLC22A7 (solute carrier family 22 member 7)
- NAPSA (napsin A aspartic peptidase)
- EPN1 (epsin 1)
- LIN37 (lin-37 DREAM MuvB core complex component)
- SPOCD1 (SPOC domain containing 1)
- GABRA4 (gamma-aminobutyric acid type A receptor subunit alpha4)
- FAM86B2 (family with sequence similarity 86 member B2)
- DRP2 (dystrophin related protein 2)
- PON1 (paraoxonase 1)
- TMEM176A (transmembrane protein 176A)
- SACK1G (scaffolding CK1 anchoring protein G)
- NT5E (5'-nucleotidase ecto)
- TSFM (Ts translation elongation factor, mitochondrial)
- CLDN5 (claudin 5)
- AMBP (alpha-1-microglobulin/bikunin precursor)
- KDM8 (lysine demethylase 8 (putative))
- SPINK9 (serine peptidase inhibitor Kazal type 9)
- ZNF843 (zinc finger protein 843)
- KLF9 (KLF transcription factor 9)
- PRR35 (proline rich 35)
- F3 (coagulation factor III, tissue factor)
- CBLIF (cobalamin binding intrinsic factor)
- STRC (stereocilin)
- PKHD1L1 (PKHD1 like 1)
- CACNA2D1 (calcium voltage-gated channel auxiliary subunit alpha2delta 1)
- DSC2 (desmocollin 2)
- IGSF23 (immunoglobulin superfamily member 23)
- FAF2 (Fas associated factor family member 2)
- TMEM265 (transmembrane protein 265)
- STYK1 (STY kinase 1)
- BTBD18 (BTB domain containing 18)
- CENPE (centromere protein E)
- SHOC2 (SHOC2 leucine rich repeat scaffold protein)
- CDC50A (cell division cycle 50 P4-ATPase accessory subunit A)
- SCAI (suppressor of cancer cell invasion)
- CTIF (cap binding complex dependent translation initiation factor)
- CAGE1 (cancer antigen 1)
- DLEC1 (DLEC1 cilia and flagella associated protein)
- H2BC8 (H2B clustered histone 8)
- TPD52 (tumor protein D52)
- SELENOH (selenoprotein H)
- SUGP1 (SURP and G-patch domain containing 1)
- MAPRE2 (microtubule associated protein RP/EB family member 2)
- FAM241A (family with sequence similarity 241 member A)
- PRRG4 (proline rich and Gla domain 4)
- POLR1C (RNA polymerase I and III subunit C)
- RCAN3 (regulator of calcineurin 3)
- C2CD2L (C2CD2 like)
- SAXO5 (stabilizer of axonemal microtubules 5)
- GRIP2 (glutamate receptor interacting protein 2)
- XBP1 (X-box binding protein 1)
- TPST2 (tyrosylprotein sulfotransferase 2)
- ALKBH3 (alkB homolog 3, alpha-ketoglutarate dependent dioxygenase)
- GSDME (gasdermin E)
- PRKAR1A (protein kinase cAMP-dependent type I regulatory subunit alpha)
- FAM86B1 (family with sequence similarity 86 member B1 (gene/pseudogene))
- PDE6G (phosphodiesterase 6G)
- ZNF331 (zinc finger protein 331)
- GPR137B (G protein-coupled receptor 137B)
- SPIRE2 (spire type actin nucleation factor 2)
- SPATA6L (spermatogenesis associated 6 like)
- CERS3 (ceramide synthase 3)
- CALY (calcyon neuron specific vesicular protein)
- SIGLEC10 (sialic acid binding Ig like lectin 10)
- PCDHA11 (protocadherin alpha 11)
- SLC13A4 (solute carrier family 13 member 4)
- RUMY4 (RUMY family member 4)
- ELOVL6 (ELOVL fatty acid elongase 6)
- SLC26A8 (solute carrier family 26 member 8)
- ANKRD7 (ankyrin repeat domain 7)
- RPA3 (replication protein A3)
- NRARP (NOTCH regulated ankyrin repeat protein)
- GLRA2 (glycine receptor alpha 2)
- ZDHHC13 (zDHHC palmitoyltransferase 13)
- IWS1 (interacts with SUPT6H, CTD assembly factor 1)
- ODF2L (outer dense fiber of sperm tails 2 like)
- ENG (endoglin)
- HMGCL (3-hydroxy-3-methylglutaryl-CoA lyase)
- ZNF559 (zinc finger protein 559)
- BCL2L11 (BCL2 like 11)
- EIF2A (eukaryotic translation initiation factor 2A)
- TOM1L1 (target of myb1 like 1 membrane trafficking protein)
- GABBR1 (gamma-aminobutyric acid type B receptor subunit 1)
- NECTIN1 (nectin cell adhesion molecule 1)
- WRAP53 (WD repeat containing antisense to TP53)
- TFR2 (transferrin receptor 2)
- GBF1 (golgi brefeldin A resistant guanine nucleotide exchange factor 1)
- HSPA13 (heat shock protein family A (Hsp70) member 13)
- FRMD8 (FERM domain containing 8)
- NDUFV1 (NADH:ubiquinone oxidoreductase core subunit V1)
- TDP1 (tyrosyl-DNA phosphodiesterase 1)
- HPDL (4-hydroxyphenylpyruvate dioxygenase like)
- C12orf42 (chromosome 12 open reading frame 42)
- SPATA45 (spermatogenesis associated 45)
